FTO OE human GSE33870 sample 2666
Homo sapiens, Enrichr library Gene Perturbations from GEO

Study: GSE33870
Set type: genes differentially expressed after knockdown, knockout, mutation or overexpression of the named gene
Resource: http://www.ncbi.nlm.nih.gov/geo/

Up-regulated or higher (184):
CYFIP1 ATP5PO NDUFB8 OGT COXFA4 NAP1L1 TMEM123 CREG1 RPS7 TOP2A WSB2 MALAT1 RPL36 PTGES3 NBPF14 MT-CO3 LBR RPL19 COX4I1 RPS27A SNRPE LDHB ACTG1 RPL21 PRKDC
SCP2 COMMD8 PKD1P1 PSMB1 RPL11 HMGN2 RSL24D1 RPLP1 RPL41 CDIPT UQCR10 MT-ND3 HERC2P9 SCML1 KHDC4 DEK CPE NEK7 SKP1 XIST DSP MT-ATP6 WDR82 SNHG6 SOD1
RPS16 BTAF1 RPL37 MOB1B MIR1244-3 HNRNPA2B1 PRR11 PSAT1 RPL26 SUMO2 SRP9 STRAP CRNDE XPOT RPL9 HERPUD1 UQCRH COX7A2 GAS5 ASS1 RPS3A TOMM20 RPL35 RPS6 NCKAP1
LSM7 MT-CO1 HNRNPH1 RPS27 XPO1 TENT4A PARK7 ASNS RPS15 NDUFB10 RPL5 NBPF9 TBCA ORC6 LUC7L3 MTHFD2 NACA MYH10 DCAF6 CETN3 RPS25 H2AZ1 RPL27 HIF1A NACA4P
RPL39 PABIR2 RPS13 NDUFS6 NBPF15 RAN RPS2 SAT1 RPL7 WAC-AS1 RPS9 MT-CO2 RPL6 UBQLN2 LOC728825 ANXA5 RNF11 TOMM7 HMGN1 TCERG1 FTO TJP1 RPS11 PGF ENOPH1
SLBP SUB1 RPLP0P6 PCNA NAA50 PFDN5 BTBD1 TMA7 RPS8 EZH2 TPT1 PTMAP5 RPS29 KIAA0894 MT-ND6 NDUFAB1 CHMP5 NARS1 UBA2 MT-ND4 PABPC3 RPS21 RPL18AP3 IARS1 FABP5
EEF1B2 YBX3 H3P6 EEF1A1P9 EEF1A1 SLC38A2 TMEM14C NME1-NME2 CFL1 SMNDC1 RPLP2 PLS3 ATP5ME GOLGA8B LRRC37A2 HNRNPU ZNF711 NAF1 MAD2L1 SON ATF4 HINT1 RPL10A AP3S1 SACS
LAMB1 CMC1 SCAF8 SEC31B MT-ND2 APP GOLGA8A PARP1 NPIPB5

Down-regulated or lower (416):
MRPS24 PHB2 XRCC6 BZW2 LTA4H EIF3G TRAPPC3 MICU2 PAICS FEN1 SRM PRDX1 HSPA1B CCT4 SSB DNAAF2 NAE1 PRR34-AS1 COPZ1 BEX3 TRMT112 GPX4 HINT2 SPCS1 STRA13
DARS1 AHSA1 TXN2 RAC3 MTHFD1 DDX21 TMEM147 EPCAM ILF2 ECH1 MRPL42 CDC37 PSMB7 NDUFA1 IRX3 CDC123 TBCB PBK ALYREF UBE2N HSPE1 DDX5 COCH RPL3 UCHL1
DYNLT1 AP2M1 UQCR11 EMG1 MDH2 PSMD3 CAMLG STT3A TIMM50 TOMM22 SLC25A6 DCTPP1 MRPL10 RABAC1 NELFCD RHOA SEC11A SNRNP25 COX8A FKBP4 MRPL18 PRPS1 SACK1D ECI2 ST13
TM9SF2 CSNK2B TUBA1B POP5 TXNDC17 JAGN1 PTTG1 OAZ1 UBC TUBB DHX15 PPT1 COPS3 CTPS1 ACAT2 YRDC TRIP13 RRM2 CAPZA1 ARPC1A RPN1 RSRC2 LAMTOR4 GLRX5 CSE1L
NME1 DCTN6 COPRS SEC61B CLPP ACTB HSD17B10 CHTOP EIF5A LSM4 MORF4 POP7 NAXE SNRPA TMED2 SAE1 GNG5 MYC SET MRPL36 RPS4X TAGLN2 UBE2D2 PDRG1 EBPL
POLR2J FADD HNRNPF DRG1 PCGF6 CAPNS1 TRMT10C DDX47 AATF COX5A RAP1B PGRMC1 UBE2M EMC4 SNRPC IMP3 LIN28B TCP1 LSM1 DDT DKC1 CCNH NUP85 SNRPB ITGAE
PDCD2L VDAC1 PSMB6 MDH1 ATP6AP1 ID2 NSRP1 PA2G4 PSMC1 ATIC PPIF TUBB3 RPL36AL KARS1 SLC25A1 THOC3 SELENOS CUTA UQCRFS1 TOMM5 MANBAL PGD QARS SNRPG EIF4H
TIMM13 SHLD2 PGM1 EIF4A3 RFLNB ZDHHC16 SLIRP PSMC4 NUCLEOLIN COX6B1 VBP1 MCM7 RARS1 TAF9 ARCN1 MCM2 KPNA2 ATP5MC1 GLO1 CPNE1 MRPL22 PWP1 C1orf122 PITPNB C19orf48P
MRPL3 DAP3 GLA LDHA HDHD5 PSMD4 DAD1 AKR1B1 STRADB TUBB6 MRM3 PEBP1 COX7C HNRNPAB MRPS27 RRAGA SERF2 ZNHIT3 PTP4A2 CCT2 LAPTM4B SYAP1 NAA20 SMIM26 TSC22D3
SNHG16 IMPDH2 TYMS LAMTOR1 PPP1CA SCO2 NGDN DNAJA1 NHP2 CKS2 CDC16 DNTTIP2 NOP10 TUBB4B RAB34 NDUFA12 CD81 NDUFA8 UNG CALM2 CCT6A C14orf119 GSTO1 AHCY NUP37
PDIA6 BCAP31 CUEDC2 APEX1 ITPA EIF6 KRT18 RBX1 RAB5IF ANXA2P2 XRCC5 NDRG1 CCDC86 PSMD8 INSIG1 IDI1 CKB MZT2A SLC25A11 CYC1 FDFT1 DEGS1 STIP1 POLR2E TXNDC12
C19orf53 POLR2G LTAP1 ECHS1 PMPCA PSMB5 ORC3 SEC13 UTP18 PFN1 SLC25A5 HSP90AB1 RRP1B GATD3 PRPSAP2 NIPSNAP2 MOB4 COPS5 HADHB PSMB3 PCBP1 KPNB1 PRPF19 MMADHC IFI30
TUBB2A PFKM SLC25A3 EIF3I NOSIP NOL11 ADPRS RBPMS2 RPL26L1 PDAP1 PDCD10 MRPS17 HNRNPC DDX1 ZMYND19 POLE3 PSMC5 ENO1 AIFM1 SUMO3 HLA-C CCNB1 TKT GDI2 PSMA6
PTTG1IP GPS1 GTF3A NSA2 PRMT5 MLH1 H3-3B UCHL3 VAMP3 PSMA1 CCT3 PSMC3 PGAM1 SF3B5 SRSF2 PDHB SAPCD2 TUBA1A NUDT5 CDC20 SNRPF PRELID1 KATNA1 GOLGA7 NDUFS3
MED10 RTCB CENPH EIF3E EID2 TPRKB GMNN PSMA7 SRP68 YBX1 NT5C3B DEPDC1B ATP5MF BIRC5 SETP4 EIF2S1 ZNF593 HSPA8 UBE2S CDK2AP1 RPA2 CCT7 MRPS33 ATP6V0B CHCHD2
TMEM258 MTCH1 UTP4 NONO JPT1 YWHAZ ATP5PF ZIC2 KCTD12 PFN2 MFAP1 CNBP MRPL37 WDR77 ANP32B EIF2B2 RPN2 SSR4 DANCR CCDC167 FAM85A NPM3 PHB1 RNASEH2A ACTR10
TST MAPK6 TMEM50A CHMP2A WDR83OS RPS3 ATOX1 EIF3H ATP6V1F BNIP3 RBM23 PIGY COMMD3 GPI CA2 ATP5PD
